Organism: Homo sapiens
Source: Harmonizome dataset LINCS L1000 CMAP Signatures of Differentially Expressed Genes for Small Molecules
Set type: small molecule perturbation
Association: gene-small molecule associations by differential expression of gene following small molecule perturbation
Measurement: gene expression by L1000 assay

Increased expression (112):
- 1060P11.3
- ABCA8 (ATP binding cassette subfamily A member 8)
- ABHD4 (abhydrolase domain containing 4, N-acyl phospholipase B)
- ADGRG2 (adhesion G protein-coupled receptor G2)
- AKR1C1 (aldo-keto reductase family 1 member C1)
- AKR1C2 (aldo-keto reductase family 1 member C2)
- AKR1C3 (aldo-keto reductase family 1 member C3)
- ANK3 (ankyrin 3)
- APLP2 (amyloid beta precursor like protein 2)
- APOD (apolipoprotein D)
- ARID5B (AT-rich interaction domain 5B)
- ATP9A (ATPase phospholipid transporting 9A)
- BAG1 (BAG cochaperone 1)
- BASP1 (brain abundant membrane attached signal protein 1)
- BCL6 (BCL6 transcription repressor)
- BNIP3L (BCL2 interacting protein 3 like)
- BTG1 (BTG anti-proliferation factor 1)
- CBLB (Cbl proto-oncogene B)
- CCNG2 (cyclin G2)
- CDKN1C (cyclin dependent kinase inhibitor 1C)
- CDS1 (CDP-diacylglycerol synthase 1)
- CENPU (centromere protein U)
- CFD (complement factor D)
- CFH (complement factor H)
- CGA (glycoprotein hormones, alpha polypeptide)
- CHIC2 (cysteine rich hydrophobic domain 2)
- CHPT1 (choline phosphotransferase 1)
- CITED2 (Cbp/p300 interacting transactivator with ED-rich tail 2)
- CLU (clusterin)
- CRYAB (crystallin alpha B)
- CST3 (cystatin C)
- CXCL12 (C-X-C motif chemokine ligand 12)
- CXCR4 (C-X-C motif chemokine receptor 4)
- DAPK1 (death associated protein kinase 1)
- DCN (decorin)
- DEPTOR (DEP domain containing MTOR interacting protein)
- DNAJC12 (DnaJ heat shock protein family (Hsp40) member C12)
- EFEMP1 (EGF-like fibulin extracellular matrix protein 1)
- ERBB3 (erb-b2 receptor tyrosine kinase 3)
- FRAT2 (FRAT regulator of Wnt signaling pathway 2)
- GPNMB (glycoprotein nmb)
- GPX4 (glutathione peroxidase 4)
- GULP1 (GULP PTB domain containing engulfment adaptor 1)
- HAL (histidine ammonia-lyase)
- HBP1 (HMG-box transcription factor 1)
- HERPUD1 (homocysteine inducible ER protein with ubiquitin like domain 1)
- HMOX1 (heme oxygenase 1)
- HOXA5 (homeobox A5)
- HOXC6 (homeobox C6)
- HSD17B2 (hydroxysteroid 17-beta dehydrogenase 2)
- HSPB8 (heat shock protein family B (small) member 8)
- ID2 (inhibitor of DNA binding 2)
- IMPA2 (inositol monophosphatase 2)
- IRS2 (insulin receptor substrate 2)
- ITM2A (integral membrane protein 2A)
- KLHDC2 (kelch domain containing 2)
- KLHL24 (kelch like family member 24)
- LGR4 (leucine rich repeat containing G protein-coupled receptor 4)
- MAN1A1 (mannosidase alpha class 1A member 1)
- MAP1LC3B (microtubule associated protein 1 light chain 3 beta)
- MAP7 (microtubule associated protein 7)
- MED13L (mediator complex subunit 13L)
- MGP (matrix Gla protein)
- MTSS1 (MTSS I-BAR domain containing 1)
- MXI1 (MAX interactor 1, dimerization protein)
- MYH11 (myosin heavy chain 11)
- NFIL3 (nuclear factor, interleukin 3 regulated)
- NIBAN1 (niban apoptosis regulator 1)
- NPR3 (natriuretic peptide receptor 3)
- NR2F2 (nuclear receptor subfamily 2 group F member 2)
- NR3C1 (nuclear receptor subfamily 3 group C member 1)
- NUPR1 (nuclear protein 1, transcriptional regulator)
- OLFM1 (olfactomedin 1)
- OSBPL1A (oxysterol binding protein like 1A)
- PAPSS2 (3'-phosphoadenosine 5'-phosphosulfate synthase 2)
- PHACTR2 (phosphatase and actin regulator 2)
- PIK3IP1 (phosphoinositide-3-kinase interacting protein 1)
- PLAGL1 (PLAG1 like zinc finger 1)
- PNRC1 (proline rich nuclear receptor coactivator 1)
- PPM1D (protein phosphatase, Mg2+/Mn2+ dependent 1D)
- PTK2 (protein tyrosine kinase 2)
- PTPN13 (protein tyrosine phosphatase non-receptor type 13)
- RARRES1 (retinoic acid receptor responder 1)
- RBPMS (RNA binding protein, mRNA processing factor)
- RELN (reelin)
- RGS1 (regulator of G protein signaling 1)
- RGS2 (regulator of G protein signaling 2)
- SAP30 (Sin3A associated protein 30)
- SERPINA3 (serpin family A member 3)
- SERPINF1 (serpin family F member 1)
- SESN1 (sestrin 1)
- SKAP2 (src kinase associated phosphoprotein 2)
- SLC35F2 (solute carrier family 35 member F2)
- SOD2 (superoxide dismutase 2)
- SOX4 (SRY-box transcription factor 4)
- STAG2 (STAG2 cohesin complex component)
- SYNE2 (spectrin repeat containing nuclear envelope protein 2)
- SYT1 (synaptotagmin 1)
- TCF7L2 (transcription factor 7 like 2)
- TENT5A (terminal nucleotidyltransferase 5A)
- TFPI (tissue factor pathway inhibitor)
- TLE1 (TLE family member 1, transcriptional corepressor)
- TMT1A (thiol methyltransferase 1A)
- TOB1 (transducer of ERBB2, 1)
- TSC22D3 (TSC22 domain family member 3)
- TUSC3 (tumor suppressor candidate 3)
- TXNIP (thioredoxin interacting protein)
- UBE2B (ubiquitin conjugating enzyme E2 B)
- VAV3 (vav guanine nucleotide exchange factor 3)
- WWOX (WW domain containing oxidoreductase)
- YPEL5 (yippee like 5)
- ZBTB16 (zinc finger and BTB domain containing 16)

Decreased expression (91):
SQLE, PODXL, HBEGF, LIF, THY1, ALDOB, DUSP5, DUSP7, SERPINB2, HBD, EPHA2, UTP3, ITGA6, SRSF7, SCD, VEGFA, CCT2, F3, PNN, PRRC2C, HMGA2, LDLR, ECM1, CNN3, CD74,
MAT2A, ADRB2, PHLDA1, BHLHE40, ADORA2B, CCND1, SPRY4, LAPTM4B, NOP16, SNAI2, SPRY2, NELL2, HSPA1A, CCND2, UTP18, ID1, DUSP4, CAMK2N1, COL6A1, OLFM4, MAFF, FGFBP1, SDC1, EGR1, TRIB2,
CDCP1, DUSP6, HOXA10, MYC, GBP1, NUP85, IER2, HES1, CD9, CEACAM5, SLC20A1, HMGCS1, TOMM20, PFKFB3, LEF1, EGR2, MSMO1, NOP56, ETV5, ARL4C, PHLDA2, STEAP1, S100A2, KRT14, IER3,
RRS1, FOSL1, PPBP, CDC25A, FJX1, SYNCRIP, LOXL2, DUOX2, MMD, IL1B, NOP2, ZFP36L1, POLR1C, PPRC1, EREG, G0S2

Gene set: BRD-K42918627_GSK-2126458_MCF10A_3_h_1.11_um
